Organism: Rattus norvegicus
Source: Enrichr library DrugMatrix
Set type: genes differentially expressed in rat or human cells and tissues after a compound
Resource: https://ntp.niehs.nih.gov/drugmatrix/

Up-regulated or higher (282):
Foxn3, Cops9, Bpgm, Smim7, Tln2, Hadh, Osbpl9, Psmd11, Apoe, Slpi, Banf1, Smpd1, Inhbe, Paqr6, C1qb, Tmem176a, Acta1, Cyb561a3, Tnfsf12, Orm1, Rpl12, Akr1b1, Hrg, Med1, Akap4,
Gstt3, Ywhah, Entrep3, Erp29, Sptbn1, Txnip, Ddx24, Git2, Mgat3, Efnb3, Serpina3m, Pnrc2, Psma6, Zfx, Cxcl10, Tuba1b, Vcam1, Fbxl5, Bin1, Atp5f1c, Cxcl11, Mat2b, Psmb3, Mesd, Alpk3,
Ercc3, Rtl8a, Lage3, Pklr, Plcg1, G0s2, Polr2g, Sert1, Etnk1, Lamp1, LOC100125365, Akr1a1, Cybc1, Cdipt, Cisd1, Rhoc, Vamp2, Gga3, Smim14, Psmc2, Dpf1, Pcmtd2, RT1-DMa, Smco4, Rai14,
Adprs, Pnp, Ctss, Gsta3, Adra1b, Psme1, C9h2orf69, Nedd8, P2rx2, Usp2, Nrbp1, Sparc, Jun, Fcgrt, Anxa1, Npc2, Capn15, Selenop, Use1, Popdc2, Pip5k1c, Hrk, Ppp1r12c, Dstn, Smad5,
Rps10, C1qbp, Tgfbr1, Mrpl17, Arid2, Ndufb11, Fkbp1a, Atp1a3, Ccng1, Myo9a, Cd302, Copb2, Sars1, Kansl2, Zranb3, Cd44, Acta2, Lrp1, Rrp7a, Terf2ip, Rarres2, Ppp1r18, Septin5, Ivns1abp, Glmp,
Shank3, Lsp1, Dapk1, Scn4a, Tns1, Tyrobp, Inpp5b, Vps51, Ptpn7, Pkd2, Dhrs1, RT1-Da, Clu, Tnf, Mbd3, Aif1, Rpl23, Timm23, Vsir, Cdc42, Slc48a1, Rfc1, Stap1, Id3, Psmb10,
Fth1, Gatad2b, S100a4, Jak3, Plac8, Cyp1a1, Leng9, Cox7a2l, Wipf1, Slk, Foxa3, Mfge8, Ccl5, Slc4a1, Serpinb9, Arl5c, Cnp, Rheb, Flna, Itm2c, Hal, Rexo4, Rraga, Tmem50a, Emc10,
Exoc3l4, Pola2, Cotl1, Dmac1, Ddx6, RGD1561181, Isyna1, Mgp, Hmox1, Ppm1f, Sstr2, Cd53, Rps19, Cd63, Cp, Lck, Ly86, Rpl10, Dennd4b, Nedd4, Trappc2, Vipr1, Dusp2, Olr1, Fcna,
Bri3, Cenatac, Prpsap2, Marcks, Mtus1, Anapc2, Dusp7, Rps15, Abi3bp, Numb, Gdi2, Dnpep, Srm, Papss1, Kti12, Ncln, Ankmy2, Cox14, Ppp4r3a, Ggh, Abtb2, Prdx1, Lrba, Nptxr, Setd1a,
Atp5mc3, Itgb2, Jchain, Rpl39, Tagln, Tmed7, Faap24, Pik3cd, Gldc, Ypel3, Gzma, Asic3, Tpsb2, Ostf1, Tpm2, Katnbl1, Cops4, Pole4, Asxl1, Zfp410, Hfe, C1qa, Jkamp, Snx5, Vps29,
C1h19orf12, Acp5, Rps6, C1qc, Il2rb, Gpha2, Spon2, Dock8, Psmc4, Pttg1ip, Pld2, Eif5, Slc6a18, Selenow, Hmga2, Ibsp, Rps11, B3gnt7, Myadm, Mmp2, Fcgr3a, Serp1, Spcs3, Cxcl12, Dnase1l3,
Kcna2, Capn9, Cd48, Tln1, Adamtsl4, Sub1, Bltp1

Down-regulated or lower (318):
Abcb10, Abi1, Adora3, Ahcy, Akap17a, Akt2, Alad, Alas2, Alox15, Amfr, Ankrd13c, Anp32e, Arf5, Arhgap11a, Arhgef18, Arl6ip5, Asns, Atp2b1, Atp5f1a, Atp5mc1, Atp5mf, Atp6v0b, Baat, Bag1, Baz1a,
Bcas2, Bnip3l, Brd7, Btf3, Btg2, Bud31, Bzw2, Ca2, Carhsp1, Casp2, Cblb, Ccl6, Ccna2, Cd74, Cdc45, Cdc50a, Cdca4, Cdca8, Cdh1, Cdk1, Cdk11bl1, Cdkn2c, Cdr2, Cdv3l1, Ceacam9,
Cenpt, Cfl1, Chchd3, Chmp5, Ciao2b, Cic, Cks2, Clk3, Cln8, Clta, Cltc, Cmtr1, Cnn2, Cnot8, Cops2, Cops6, Cox7b, Cpeb4, Cr1l, Cs, Ctbp1, Ctla2a, Cxxc5, Dek, Dhrs11,
Dhx38, Dnajc9, Dut, Dync1i2, Ece1, Eef1b2, Eif3h, Emb, Emc3, Eri1, Espl1, Ewsr1, Fam117a, Fam120a, Fam174a, Fbl, Fcmr, Fech, Fen1, Gadd45a, Gata1, Gclc, Gclm, Gda, Gins1,
Glod5, Glrx3, Glul, Gmfg, Gnb1, Gpcpd1, Gsta2, Guk1, Gypc, H2ax, H2az2, Haus4, Hdac1, Hemgn, HIAT1, Hipk1, Hk1, Hmbs, Hmgb1, Hmgb2, Hmgn1, Hnrnpk, Hnrnpm, Hspa8, Hypk,
Ikzf5, Incenp, Ip6k1, Irf7, Isca1, Jmjd1c, Kars1, Kcnn4, Kel, Khk, Kifc1, Kmt5a, Lamtor2, Larp4b, Lcp1, Lgals3bp, Lig1, LOC120102456, LOC366772, LOC685548, LOC690109, Lsm14a, Lsm5, Luc7l2, Lyl1,
Lypla2, Lyz2, Mcm5, Mdc1, Memo1, Mier1, Minpp1, Mki67, Mknk1, Mkrn1, Mmp14, Mphosph8, Mpp1, Mpst, Mrps5, Msl2, Mthfd2, Mybl2, Myh9, Myo9b, Nap1l1, Ncapd2, Ncaph2, Ndufa3, Ndufa5,
Nedd4l, Nek9, Nfe2, Nipsnap3a, Nlgn2, Nme2, Nop10, Notch2, Nup210, Nup93, Nxt1, Oas1k, Orc6, Pabir1, Pacc1, Pacsin2, Pan3, Park7, Pcbp1, Pck2, Pecr, Pgap6, Pon2, Ppp1cb, Ppp1r9b,
Prc1, Prdx2, Prex1, Prg2, Prph, Prr13, Psma4, Psma5, Psmb4, Psmd2, Ptpa, Ptpn11, Ptpn18, Ptpn6, Pts, Racgap1, Ran, Ranbp9, Rapsn, Rbbp6, Rbbp7, Rbis, Rbm10, Rbm3, Rec114,
Rere, RGD1564906, Rita1, Rnasek, Rnf10, Rnpc3, Rpl29, Rpl32, Rpl35a, Rpl6, Rps17, Rps20, Rps3a, Rps5, Rps7-ps20, Rps8, Rpsa, Rrm1, Rsad2, Runx1, S100a9, Samd9, Sdcbp, Secisbp2l, Selenof,
Serpini2, Sertad2, Sfpq, Shmt2, Sik1, Slc16a1, Slc30a9, Slc7a12, Smap2, Smox, Snrpb, Snrpel1, Snx2, Son, Spc24, Srsf5, St3gal5, Stard7, Stk38, Stmn1, Stmp1, Stradb, Synj1, Syvn1, Tacc3,
Tacr1, Tap1, Tardbp, Tceal8, Tcf19, Tcf7, Tcp11l2, Tfrc, Tlnrd1, Tmem14c, Tmod1, Tmpo, Tpt1, Trak2, Triobp, Tsc22d4, Tubb4b, Tubb5, Uba2, Ube2b, Ube2j2, Ube2l6, Ubl3, Ucp2, Uhrf2,
Uqcrh, Urod, Usp18, Usp7, Vamp4, Vdac2, Vdac3, Vdr, Vim, Wapl, Wbp2, Wdr1, Xpo7, Ybx3, Ypel4, Zc3h15-ps3, Zfand6, Zfp36l1

Set: NN-Dimethylformamide-1400 mg/kg in Saline-Rat-Spleen-1d
